Organism: Homo sapiens
Source: Enrichr library LINCS L1000 Chem Pert
Set type: genes differentially expressed after treatment with a drug or compound
Resource: https://clue.io/

Up-regulated or higher (52):
- ACTL7A (actin like 7A)
- ADH5 (alcohol dehydrogenase 5 (class III), chi polypeptide)
- ASRGL1 (asparaginase and isoaspartyl peptidase 1)
- BTF3P11 (basic transcription factor 3 pseudogene 11)
- C2CD5 (C2 calcium dependent domain containing 5)
- C5 (complement C5)
- CACNA1I (calcium voltage-gated channel subunit alpha1 I)
- CD33 (CD33 molecule)
- CEP97 (centrosomal protein 97)
- CLEC16A (C-type lectin domain containing 16A)
- CRY2 (cryptochrome circadian regulator 2)
- DMWD (DM1 locus, WD repeat containing)
- DST (dystonin)
- ERC2 (ELKS/RAB6-interacting/CAST family member 2)
- GAL (galanin and GMAP prepropeptide)
- GDI2 (GDP dissociation inhibitor 2)
- GTF2E2 (general transcription factor IIE subunit 2)
- HSPH1 (heat shock protein family H (Hsp110) member 1)
- IFI44L (interferon induced protein 44 like)
- IGHM (immunoglobulin heavy constant mu)
- IL27RA (interleukin 27 receptor subunit alpha)
- L1CAM (L1 cell adhesion molecule)
- MNAT1 (MNAT1 component of CDK activating kinase)
- PLP1 (proteolipid protein 1)
- PLSCR2 (phospholipid scramblase 2)
- PLXDC1 (plexin domain containing 1)
- PLXNA1 (plexin A1)
- PODXL (podocalyxin like)
- PPP1R14B (protein phosphatase 1 regulatory inhibitor subunit 14B)
- PTBP2 (polypyrimidine tract binding protein 2)
- PTK2B (protein tyrosine kinase 2 beta)
- RBM15B (RNA binding motif protein 15B)
- RFPL2 (ret finger protein like 2)
- RFX1 (regulatory factor X1)
- RIMS2 (regulating synaptic membrane exocytosis 2)
- SIKE1 (suppressor of IKBKE 1)
- SLC22A1 (solute carrier family 22 member 1)
- SLC29A1 (solute carrier family 29 member 1 (Augustine blood group))
- SLC30A10 (solute carrier family 30 member 10)
- SLC38A6 (solute carrier family 38 member 6)
- SLC38A7 (solute carrier family 38 member 7)
- SLC3A2 (solute carrier family 3 member 2)
- SNAPC3 (small nuclear RNA activating complex polypeptide 3)
- SNCA (synuclein alpha)
- SOD2 (superoxide dismutase 2)
- SPINK2 (serine peptidase inhibitor Kazal type 2)
- SPPL2B (signal peptide peptidase like 2B)
- SQLE (squalene epoxidase)
- SRC (SRC proto-oncogene, non-receptor tyrosine kinase)
- SSTR3 (somatostatin receptor 3)
- TRIM13 (tripartite motif containing 13)
- UBE2C (ubiquitin conjugating enzyme E2 C)

Down-regulated or lower (14):
- CPOX (coproporphyrinogen oxidase)
- ZNHIT2 (zinc finger HIT-type containing 2)
- NOX4 (NADPH oxidase 4)
- FOXG1 (forkhead box G1)
- REX1BD (required for excision 1-B domain containing)
- ZNF783 (zinc finger protein 783)
- BCLAF1 (BCL2 associated transcription factor 1)
- PPWD1 (peptidylprolyl isomerase domain and WD repeat containing 1)
- CALU (calumenin)
- ADA (adenosine deaminase)
- BTN3A3 (butyrophilin subfamily 3 member A3)
- CPNE6 (copine 6)
- NRIP3 (nuclear receptor interacting protein 3)
- ATP2A3 (ATPase sarcoplasmic/endoplasmic reticulum Ca2+ transporting 3)

Set: CPC006 HA1E 6H-fk506-22.2
